Gene list: SA-432137
Species: Homo sapiens
Database: Enrichr library LINCS L1000 Chem Pert Consensus Sigs
Set type: genes differentially expressed after treatment with a drug or compound
Resource: https://maayanlab.cloud/sigcom-lincs/#/Download

Up-regulated or higher (245):
ADAM9 ADAMDEC1 ADIRF AK4 AKAP1 AKAP12 ALDH1A3 ALDH3A2 ALDH6A1 ALDH8A1 AMMECR1 AOC1 APOBEC3B APOD APOLD1 ARPP19 ATP6V1D ATXN1 BARD1 BBOX1 BCHE BPHL CA11 CA12 CA2
CALB1 CAMK2N1 CANT1 CCNG2 CD34 CD93 CDC20 CEACAM5 CENPE CFI CHMP4A CHN2 CHST15 CLCA1 CLU CNN3 COBL COCH COL5A2 COLEC12 COX7A1 CPE CRIP1 CRYL1 CST3
CX3CR1 CXCL14 DCAF7 DDAH1 DDAH2 DEPP1 DHRS3 DIAPH2 DIP2C DIXDC1 DLC1 DPEP1 DPM3 DPP4 ECI1 EFNB2 EIF1AY ENO2 EPB41L2 EPHX2 EPN2 ERBB4 ERLIN2 EZR F2R
FABP1 FAM107A FAM149A FCGBP FGFR1 FGFR3 FMO1 FOXG1 FXYD2 GABBR1 GALNT11 GFAP GJA1 GLDC GNAI1 GNAL GPM6A GPR88 GPRC5A GPRC5B GPX3 GRIA2 HBD HDDC2 HILPDA
HMMR HOPX HPS4 HSD11B2 ICAM2 ID1 ID2 ID3 ID4 IGFBP5 IMPA2 IPO13 JADE3 KANK1 KCNJ16 KDELR3 KIF20A KLHL21 KRT1 LAMP5 LEFTY1 LRP4 MALL MAOB MAP4K4
MAT2A MDK MEIS2 METRN MGLL MGP MRPS16 MT1M MTMR11 MYH10 MYL6B NAP1L3 NARF NCAN NDN NEK3 NGRN NME3 NOX4 NPY1R NR2F6 NRGN NT5E NUDT4 ODC1
P4HB PALMD PAPSS2 PBLD PBX1 PCCA PCDH9 PCK1 PCP4 PCTP PDE4B PDLIM3 PEX6 PFKFB3 PLA2G2A PLCB1 PLOD2 PLPBP PLPPR1 PLTP PLXNA2 PNMA2 POSTN PPP1R7 PRKCA
PRKCB PRKD1 PRR15L PSD3 PTPRD PXMP2 QKI REG1A REG1B RER1 RHOB RNASE1 RNASE6 RPS4Y1 RRP7A S100A14 S100A8 SALL1 SATB2 SCEL SCN3A SCNN1A SERPINB9 SERPINE2 SERPINI1
SFRP1 SLC17A3 SLC1A1 SLC24A3 SLC27A2 SLC3A1 SLC4A4 SLC6A8 SLC7A7 SLURP1 SNX10 SOBP SORBS1 SPARCL1 SPOCK1 SRGN SSX2IP SULT1C2 SYNCRIP SYNPO TFPI TJP2 TLK2 TLR4 TMEM158
TMEM176A TMEM176B TNFSF10 TSC22D1 TSPAN12 TSPAN6 TXNDC15 UBE2C UGT2B17 UQCRC2 VCAM1 VCAN VDAC1 VSIG4 VWF WWTR1 ZG16 ZHX2 ZNF185 ZNF586

Down-regulated or lower (240):
ABHD4, ACTB, AKR1B1, AKR1C1, AKR1C2, AKR1C3, ALB, ALCAM, ALDH3B2, ALDOA, AMPD3, ANGPT1, ANXA1, ANXA5, AP1S2, AP2S1, APH1A, ARPC1B, ASNS, ASPN, ATF3, ATF4, AZGP1, BEX3, BPI,
BPIFA1, BTG3, C4BPB, CALCA, CAMP, CASP8, CCDC86, CCNB1, CCT5, CD69, CDC42SE1, CDK5R1, CDK6, CDKN1A, CEACAM8, CEBPB, CEMIP, CHAC1, CHEK1, CHGB, CHIC2, CISD1, CKAP4, CLC, CLEC2B,
CLEC4A, CLEC7A, CLGN, CNTNAP2, COL14A1, CPNE1, CRABP1, CRISP3, CSTA, CXCL8, CYB5R1, CYP2A6, CYP4B1, DDIT3, DDX21, DEFA4, DHCR24, DHCR7, DHRS2, DNAJB6, DNMT1, DSE, EGLN3, EGR2, EIF1,
EIF3G, EIF5, ELANE, EPHA3, ESRP1, FABP7, FASN, FCER1A, FZD2, FZD6, G0S2, G6PD, GABRE, GABRP, GAL, GALNT6, GLT8D2, GNAS, GOLGA8A, GPNMB, GSN, GSTP1, GTF2I, HEATR1, HLA-B,
HMG20B, HMOX1, HOXD1, HSPA5, IER5, IFI44, IFRD1, IL13RA2, IL1R2, INSIG1, IRAK3, IRX5, ITGA6, JMJD6, KCNK12, KRT14, KRT15, KRT17, KRT18, KRT19, KRT23, KRT5, KRT7, KYNU, LAMB3,
LAPTM4B, LBP, LCN2, LGALS3BP, LPAR6, LRP12, LTF, LUM, LY96, MAB21L1, MAEA, MAGEA3, MAGEA6, MBP, ME1, MFAP5, MRPL4, MRPS30, MS4A3, MTERF3, MXRA5, NELL2, NFATC3, NGFR, NMT1,
NNT, NR1D2, NSG1, OLFM1, OLFML2A, ORM1, OXA1L, OXTR, P2RX5, PCOLCE, PERP, PFN2, PHLDA2, PIK3R1, PIP, PLA2G4A, PLAT, PLAUR, PLPP2, PON3, POPDC3, POU2AF1, PPL, PPP1R15A, PRKD3,
PRRC2C, PRUNE1, PTDSS1, PTK2, PTN, PVALB, QPCT, QPRT, RAB1B, RAB32, RADX, RBM39, RET, RHOBTB3, RSRC2, RUNX3, SC5D, SCAND1, SCD, SCGB1A1, SCGB2A2, SEMA3C, SGK1, SHOX2, SLC17A6,
SLC18A2, SLC38A2, SLC6A15, SLC7A11, SLCO3A1, SNAI2, SNCG, SNX7, SORD, SORL1, SOX11, SRD5A1, SRPRA, SSPN, STC1, STC2, STIP1, STK26, STMN2, STX1A, SUMO3, SUPV3L1, SVIL, TACSTD2, TAX1BP3,
TBC1D4, TBC1D9B, TCN1, TENT4A, TFAP2C, TGFBI, THBS2, TPD52, TRIM2, TRIM29, TRIM36, TXNDC9, TXNL4B, UCP2, XPOT
